apomorphine-2005
Homo sapiens, Enrichr library Old CMAP

Set type: genes differentially expressed after treatment with a drug or compound
Resource: http://www.broadinstitute.org/cmap/

Up-regulated or higher (100):
- SLC16A10 (solute carrier family 16 member 10)
- H4C11 (H4 clustered histone 11)
- B3GAT3 (beta-1,3-glucuronyltransferase 3)
- P2RX1 (purinergic receptor P2X 1)
- ENPP2 (ectonucleotide pyrophosphatase/phosphodiesterase 2)
- PIDD1 (p53-induced death domain protein 1)
- SEPTIN6
- TRABD (TraB domain containing)
- ADISSP (adipose secreted signaling protein)
- ALDH3B1 (aldehyde dehydrogenase 3 family member B1)
- ASMTL (acetylserotonin O-methyltransferase like)
- PHF24 (PHD finger protein 24)
- KLHL21 (kelch like family member 21)
- NPDC1 (neural proliferation, differentiation and control 1)
- SEMA3G (semaphorin 3G)
- SLC7A8 (solute carrier family 7 member 8)
- SCNN1A (sodium channel epithelial 1 subunit alpha)
- MCOLN1 (mucolipin TRP cation channel 1)
- LAMA4 (laminin subunit alpha 4)
- LOC100129250
- PAK1IP1 (PAK1 interacting protein 1)
- MAP3K2 (mitogen-activated protein kinase kinase kinase 2)
- GPR12 (G protein-coupled receptor 12)
- COMMD4 (COMM domain containing 4)
- CEP131 (centrosomal protein 131)
- ZNF557 (zinc finger protein 557)
- ADORA1 (adenosine A1 receptor)
- XPNPEP3 (X-prolyl aminopeptidase 3)
- THTPA (thiamine triphosphatase)
- DLX2 (distal-less homeobox 2)
- KATNB1 (katanin regulatory subunit B1)
- SKIC8 (SKI8 subunit of superkiller complex)
- IDH3G (isocitrate dehydrogenase (NAD(+)) 3 non-catalytic subunit gamma)
- DENND2D (DENN domain containing 2D)
- CHAC1 (ChaC glutathione specific gamma-glutamylcyclotransferase 1)
- GPR63 (G protein-coupled receptor 63)
- ZNHIT2 (zinc finger HIT-type containing 2)
- PILRB (paired immunoglobin like type 2 receptor beta)
- YIPF2 (Yip1 domain family member 2)
- PDZD7 (PDZ domain containing 7)
- FEM1B (fem-1 homolog B)
- CER1 (cerberus 1, DAN family BMP antagonist)
- PSG11 (pregnancy specific beta-1-glycoprotein 11)
- TOB2 (transducer of ERBB2, 2)
- MED27 (mediator complex subunit 27)
- CLIC4 (CLIC family member 4)
- ADM2 (adrenomedullin 2)
- GOLGA1 (golgin A1)
- TRA2A (transformer 2 alpha homolog)
- RBM8A (RNA binding motif protein 8A)
- NPRL3 (NPR3 like, GATOR1 complex subunit)
- NAA80 (N-alpha-acetyltransferase 80, NatH catalytic subunit)
- ACVRL1 (activin A receptor like type 1)
- FOS (Fos proto-oncogene, AP-1 transcription factor subunit)
- CTH (cystathionine gamma-lyase)
- GGA2 (golgi associated, gamma adaptin ear containing, ARF binding protein 2)
- ZBTB44 (zinc finger and BTB domain containing 44)
- H3-3B (H3.3 histone B)
- BRD9 (bromodomain containing 9)
- BAIAP3 (BAI1 associated protein 3)
- AAGAB (alpha and gamma adaptin binding protein)
- CIITA (class II major histocompatibility complex transactivator)
- LTB4R (leukotriene B4 receptor)
- MEF2D (myocyte enhancer factor 2D)
- SUGP1 (SURP and G-patch domain containing 1)
- FBXO31 (F-box protein 31)
- CYP1B1 (cytochrome P450 family 1 subfamily B member 1)
- CAMSAP2 (calmodulin regulated spectrin associated protein family member 2)
- MOSPD3 (motile sperm domain containing 3)
- FSCN1 (fascin actin-bundling protein 1)
- SLC68A1 (solute carrier family 68 member 1)
- TCF4 (transcription factor 4)
- RFX5 (regulatory factor X5)
- TREM1 (triggering receptor expressed on myeloid cells 1)
- GOLGA2 (golgin A2)
- PLD2 (phospholipase D2)
- REX1BD (required for excision 1-B domain containing)
- STUM (stum, mechanosensory transduction mediator homolog)
- SYN2 (synapsin II)
- CWF19L1 (CWF19 like cell cycle control factor 1)
- INSIG1 (insulin induced gene 1)
- ARVCF (ARVCF delta catenin family member)
- TGFB3 (transforming growth factor beta 3)
- FCHO1 (FCH and mu domain containing endocytic adaptor 1)
- TRAPPC14 (trafficking protein particle complex subunit 14)
- CCT6B (chaperonin containing TCP1 subunit 6B)
- GCAT (glycine C-acetyltransferase)
- ARRB2 (arrestin beta 2)
- NGLY1 (N-glycanase 1)
- POMT1 (protein O-mannosyltransferase 1)
- NUDT6 (nudix hydrolase 6)
- CD86 (CD86 molecule)
- ZNF500 (zinc finger protein 500)
- RECK (reversion inducing cysteine rich protein with kazal motifs)
- G6PC3 (glucose-6-phosphatase catalytic subunit 3)
- STXBP1 (syntaxin binding protein 1)
- ZNF83 (zinc finger protein 83)
- MICALL1 (MICAL like 1)
- SCAMP1 (secretory carrier membrane protein 1)
- TRIP11 (thyroid hormone receptor interactor 11)

Down-regulated or lower (100):
- AIDA (axin interactor, dorsalization associated)
- PDCD5 (programmed cell death 5)
- GTF3C5 (general transcription factor IIIC subunit 5)
- PPP3R1 (protein phosphatase 3 regulatory subunit B, alpha)
- CCDC88A (coiled-coil and HOOK domain protein 88A)
- SFMBT1 (Scm like with four mbt domains 1)
- LRIG2 (leucine rich repeats and immunoglobulin like domains 2)
- BPNT2 (3'(2'), 5'-bisphosphate nucleotidase 2)
- SLC39A7 (solute carrier family 39 member 7)
- H1-4 (H1.4 linker histone, cluster member)
- CHRNB2 (cholinergic receptor nicotinic beta 2 subunit)
- CMTR1 (cap methyltransferase 1)
- LOC220594
- GCA (grancalcin)
- LINC00339 (long independently transcribed non-coding RNA 339)
- ATXN2 (ataxin 2)
- UNKL (unk like zinc finger)
- KCNS1 (potassium voltage-gated channel modifier subfamily S member 1)
- IGSF6 (immunoglobulin superfamily member 6)
- HPS5 (HPS5 biogenesis of lysosomal organelles complex 2 subunit 2)
- YY2 (YY2 transcription factor)
- GUSBP3 (GUSB pseudogene 3)
- ANKRD40 (ankyrin repeat domain 40)
- MCM10 (minichromosome maintenance 10 replication initiation factor)
- GPR27 (G protein-coupled receptor 27)
- IRAK4 (interleukin 1 receptor associated kinase 4)
- GIMAP6 (GTPase, IMAP family member 6)
- CST3 (cystatin C)
- AIRIM (AFG2 interacting ribosome maturation factor)
- TM7SF3 (transmembrane 7 superfamily member 3)
- TEFM (transcription elongation factor, mitochondrial)
- MYO9A (myosin IXA)
- MAPK3 (mitogen-activated protein kinase 3)
- FOXK2 (forkhead box K2)
- PLAG1 (PLAG1 zinc finger)
- MRGBP (MRG domain binding protein)
- YPEL5 (yippee like 5)
- STIM1 (stromal interaction molecule 1)
- ZCCHC10 (zinc finger CCHC-type containing 10)
- TRIM45 (tripartite motif containing 45)
- PIK3CA (phosphatidylinositol-4,5-bisphosphate 3-kinase catalytic subunit alpha)
- ABCF3 (ATP binding cassette subfamily F member 3)
- MPP1 (MAGUK p55 scaffold protein 1)
- SLC35A5 (solute carrier family 35 member A5)
- ASCC1 (activating signal cointegrator 1 complex subunit 1)
- FMO4 (flavin containing dimethylaniline monoxygenase 4)
- CHRNA2 (cholinergic receptor nicotinic alpha 2 subunit)
- ANKRD11 (ankyrin repeat domain 11)
- INF2 (inverted formin 2)
- FBXO46 (F-box protein 46)
- OSTF1 (osteoclast stimulating factor 1)
- DCK (deoxycytidine kinase)
- PPP1R14D (protein phosphatase 1 regulatory inhibitor subunit 14D)
- POTEKP (POTE ankyrin domain family member K, pseudogene)
- MACIR (macrophage immunometabolism regulator)
- DDX31 (DEAD-box helicase 31)
- SHPK (sedoheptulokinase)
- CEND1 (cell cycle exit and neuronal differentiation 1)
- CLPB (ClpB family mitochondrial disaggregase)
- MYL12A (myosin light chain 12A)
- BCL7C (BAF chromatin remodeling complex subunit BCL7C)
- VPS39 (VPS39 subunit of HOPS complex)
- PPDPF (pancreatic progenitor cell differentiation and proliferation factor)
- ADAMTS12 (ADAM metallopeptidase with thrombospondin type 1 motif 12)
- NRBP1 (nuclear receptor binding protein 1)
- TMEM183A (transmembrane protein 183A)
- GPALPP1 (GPALPP motifs containing 1)
- ERO1A (endoplasmic reticulum oxidoreductase 1 alpha)
- ZNF140 (zinc finger protein 140)
- ZC3H12A (zinc finger CCCH-type containing 12A)
- ABHD4 (abhydrolase domain containing 4, N-acyl phospholipase B)
- KIF20A (kinesin family member 20A)
- TRAPPC11 (trafficking protein particle complex subunit 11)
- ENTR1 (endosome associated trafficking regulator 1)
- AP5S1 (adaptor related protein complex 5 subunit sigma 1)
- OGFRL1 (opioid growth factor receptor like 1)
- CENPE (centromere protein E)
- FANCF (FA complementation group F)
- PKN1 (protein kinase N1)
- CTAGE9 (CTAGE family member 9)
- RRAGA (Ras related GTP binding A)
- SLC35H1 (solute carrier family 35 member H1)
- DPH2 (diphthamide biosynthesis 2)
- BCL7B (BAF chromatin remodeling complex subunit BCL7B)
- RBMS3 (RNA binding motif single stranded interacting protein 3)
- LRCH3 (leucine rich repeats and calponin homology domain containing 3)
- DIP2A (DIP2 acetate--CoA ligase A)
- C1orf54 (chromosome 1 open reading frame 54)
- ARHGAP10 (Rho GTPase activating protein 10)
- ZNF408 (zinc finger protein 408)
- MUC3A (mucin 3A, cell surface associated)
- HIRA (histone cell cycle regulator)
- TMEM127 (transmembrane protein 127)
- ZNF33B (zinc finger protein 33B)
- ARID4A (AT-rich interaction domain 4A)
- DHX8 (DEAH-box helicase 8)
- GRPR (gastrin releasing peptide receptor)
- RAD54L (RAD54 like)
- SLC12A9 (solute carrier family 12 member 9)
- DEAF1 (DEAF1 transcription factor)
